Gene set: MAP2K6 knockdown 96h MCF7
Species: Homo sapiens
Database: Enrichr library L1000 Kinase and GPCR Perturbations
Set type: genes differentially expressed after knockdown, knockout, mutation or overexpression of the named gene
Resource: https://clue.io/

Up-regulated or higher (300):
RPH3A, CSNK1G1, MAGEB4, OPRM1, SERPINB8, NFYA, SMIM2, OTOF, PRO2012, RRAGB, CHRNB4, ZNF41, IFNA14, TFR2, FCER1G, HOXD9, PCDH11X, GNAT1, PIGB, PEX5, COPS2, OMP, ELMO2, LOC441204, ZNF280A,
NOX3, TRMO, KCNH6, ALDOAP2, PLEKHA2, ELAC1, QKI, DGKB, CEP164, PREX2, HIGD1B, TNP2, PRPH2, USH2A, RFXAP, NSFL1C, KCNK13, EPB41L5, SMAD5-AS1, EXOC3, PTPN1, GRK1, PDE10A, PAFAH1B2, LOC220077,
TUBB1, RPL36, LATS1, CDH1, ATP8B3, KPNA6, PTPN9, ADAM3A, PDGFB, MYBPC3, CCNI, ABCD3, EPM2A, ATXN3, SYNPO2L, OR2B2, TRIM48, KLRA1P, PPP1R14D, ID2, AKIRIN2-AS1, PLXNA1, ADAMTS6, PSORS1C1, DNAJC28,
MYEF2, PACC1, BTF3P11, MAB21L4, RIT2, GALR2, USP49, TAS2R3, PLA2R1, DIAPH2-AS1, SLC25A30, CNGA3, CD3G, SLC4A1AP, SLC6A2, UCP1, GGNBP2, KIF26B, HOXD12, EVI5, TGFA, CYLC2, COL19A1, ZFTA, NPY2R,
NR1H4, MCF2L2, CMA1, MTNR1A, HS3ST3B1, BZW2, COX4I1, CCDC121, PPP1R2C, TNNI2, G3BP1, HIF3A, ZKSCAN8, ZNF471, MGAT4C, FN3K, RAVER2, GTPBP2, LOC51145, CSTF2, FBXO4, DGKQ, POU3F4, CDH9, RAPSN,
ZFP2, ATXN7L1, ASB4, ATXN3L, LILRA5, SLC45A2, KNL1, TSSK2, VAMP5, TSBP1, ARSB, SIKE1, KIAA0509, HOXB8, CMKLR2, CERNA1, GRM7, ROGDI, ZNF780B, ZNF484, LINC01558, FBXO24, ZBTB33, TAF13, ZNF10,
CD2AP, REV1, ZP2, GUCY1B2, HHLA2, AP4E1, SAFB, FAM90A1, ANKRD12, PKP2, HFE, EEF1A1, UBQLN3, JUN, OPRD1, GABRA3, ZNF141, SIRT4, IFIH1, LOC100505960, AKAP6, KLHL25, MEAK7, HCRTR1, LZTS1,
EHD4, FBXO11, PTTG2, RBMXL2, PLSCR2, IFNA1, PPP4R4, SMG7-AS1, CXCL2, TAAR3P, BRWD1, FLJ21369, RBMY2FP, KIAA0087, LOC100127886, ZNF132, TDRKH, MTMR7, BPNT2, TECTA, PMS2P4, SPAM1, RERGL, ZNF702P, AMOT,
RAB6A, ENPEP, CYP2A7P1, ARMCX4, PRPS1L1, PPIAL4A, XYLB, SEPTIN4, TRIM46, CBLIF, CHRM5, XCR1, APOL5, TP53BP1, PPP1R3A, ADAM29, FAM13C, MYO15A, FASLG, TPM2, MYT1L, RARS2, SETD4, FSHR, EEA1,
ARSD, SLC66A2, CDH10, COLGALT1, SEMA3F, SAGE1, FGF12, SLC5A4, SLC2A4, OR2H2, TAS2R4, GAPDHS, CHRNA1, KRT12, TNNI3K, CLDN14, GRIN2B, ITGB1, AKAP8L, CTSK, BMP15, GPR63, GJA9, SPMAP2, SP3P,
RIOK3, B3GALT5, RNF17, ZNF287, PPBPP2, CATR1, SCAND2P, NIPBL, AKAP1, CLEC1A, HRH4, SH3BGR, LDB2, IDO1, TACR1, TEX41, SPATA31C2, BTNL2, ZCCHC10, TMC7, ZNF214, KLF9, OR7E87P, UPK2, ZNF407,
N4BP2L2-IT2, KIAA1549L, MAMLD1, MOB4, SPOCK3, PKD2L2, CAMK4, MFAP3L, TAB2, PGK2, PURG, RPL7, VPS50, KCNJ4, TTTY2, FBP2, SMG5, OR11A1, LGALS13, TBR1, FBXW10B, ZNF235, APBB2, ASMTL-AS1, CNTNAP3B

Down-regulated or lower (300):
PSME1, DRD2, XPO1, TMX2, TMEM50A, GOLT1B, IL16, COQ3, PGD, ERCC2, SNAPC2, SRM, DGCR5, PRSS23, PGAP6, PXDN, EBNA1BP2, GP9, MADD, IGHG1, RBM15, MYH11, MTHFD1, RBM7, NUP58,
C8ORF60, SDHB, ANGPTL7, RETREG3, SRRM1, STUB1, OBP2A, GNPDA1, CTDSP2, KLRD1, ERCC3, TIMELESS, WDR11, POLR2I, TUBG1, LRRC14, GRM2, A4GALT, AARS1, GALK1, RABGAP1, DENND6B, METTL5, KIF3C, TMEM184C,
TRGV5, KIAA0319L, PAX1, PDS5B, PAX2, FH, IFNGR2, ASPM, ZMYM3, OSM, SCML2, SLC35B1, PARP4, ARPC1B, R3HDM1, DPEP2, ABCB6, AIRE, SLC19A1, MXD3, PPP2R5A, P3H3, MAST1, PKMYT1, HLF,
REEP2, POLE, RCE1, NEURL1, GTF2A2, PIDD1, ZMIZ2, C2CD2L, TAP1, SPTBN4, IQSEC2, NPFFR1, GOLGA3, ITGB1BP1, RCL1, SCRN1, NRF1, SPTAN1, CYB561D2, TRAM1, CEACAM3, KIF14, NKX2-8, PIMREG, KLRC3,
CACNA1F, CDK4, TMEM223, MPZL1, KIF2C, HOOK2, PPIP5K2, CFDP1, SNRNP27, NPHP1, FANCA, NUP188, DNMT1, AKR7A3, IHH, HTATIP2, RDH5, SLC9A5, TBC1D17, TGFBR2, GPR27, ZFR2, RDH11, CYP20A1, BLCAP,
KLK3, ATG13, RPA1, NELFA, PTGES3, PDLIM4, NDUFS7, MTERF1, PCNA, DNAJC1, DDX24, LRP5L, PIGT, KSR1, GBA3, CSK, CCKAR, TRIM66, ANG, WSB1, HJURP, SORBS3, BRF1, SLC15A1, CHEK2,
PARP1, MAP3K9, MYO1B, ZNF197, CHD3, CRYBB2P1, PUS3, ALDOC, SDHD, MATN4, LRRC61, FHIP2B, FAM153A, TK2, MMP17, ENTPD5, IQCE, LTBP3, WRAP53, TBKBP1, ITPRID2, RAD9A, RALGPS2, TIMM9, ZNF221,
DDX42, CD72, PKNOX1, RAB3B, SS18L2, BFSP2, E2F1, FAAP100, CDKL5, HNRNPR, ARHGAP1, DLEU2, GRINA, HADH, KLHL1, EMC3, SERPINF1, SCN5A, TRAP1, ITGAE, BUB1, SLC25A22, ABCB8, CDC25A, PLA2G6,
TEX264, INTS1, CSPG5, STAMBP, KRT35, DMWD, OLFM1, CHRNA6, POLE2, NAGLU, TTC38, ORAI2, MON2, CUL3, ZNF385D, BRCC3, MPC2, TIMM8A, GINS1, CORO1B, YIPF1, SPAG5, SIRT6, STXBP2, USP29,
ECE2, KIR2DS2, SPDEF, COPS7B, PAPPA, SLC5A6, SLC25A46, NLGN4Y, KCNH1, RAB1B, SH2D4A, PSMG1, CFP, POU6F1, RPL23AP53, KPNA3, EMX1, MYD88, REEP5, LIG1, RPS6, MAP3K10, TMPRSS11D, KANK3, PLPPR2,
WEE1, UBR7, SFI1, ADRB3, TRMT61B, PML, LOC730227, ERG28, DCTD, DSN1, NOS1, H2BC5, NHP2, CHAF1B, BARD1, EIF2D, ADAM11, NUBP2, YIF1B, GOLGA2, SLC22A5, NEDD8, CRCP, MLH3, STK16,
SRR, TNS4, CBLN1, OPRL1, XRCC5, HGH1, ZNF226, PPM1F, LMF1, CACNA1I, RPL39, POLR2D, SSTR1, WDR4, UBE2M, GSS, KCTD9, SNX2, MSTN, ELAC2, PPIEL, PBK, KYAT1, ASIC2, CHMP4A
